Organism: Mus musculus
Source: Enrichr library RNAseq Automatic GEO Signatures Mouse
Set type: genes differentially expressed between conditions of a GEO RNA-seq study

Up-regulated or higher (250):
Dok7, Bcl6, Myc, Slc7a2, Jade2, Stard3, Rps12-ps3, Scd1, Slc37a1, Xdh, Lrrc8a, Art5, Tcap, Asb8, Sra1, Slc8a3, Bscl2, Klf4, Klf6, Stk35, Trib1, Mafb, Cys1, Lifr, Ttpal,
Coq10b, Acat2, Ephx1, Ctxn3, Foxo1, Atg101, Gadd45g, Slc1a5, Angptl7, Mchr1, Htra4, Cldn12, Procr, Mn1, Emilin2, Cmbl, Usp54, Tsc22d3, Per3, Pnpla7, Dnajb9, Paf1, Slc30a1, Rnf144b, Ctla2b,
Dgat2, Klf9, Slc25a33, A4galt, Id3, Slc7a8, Vegfd, Cacng1, Sorbs3, Pdp1, H1f2, Adpgk, Klf2, Hecw2, Mycl, Ccl11, Nudt18, Gpihbp1, Nudt7, Ankrd12, Hif3a, Trp53inp1, H6pd, Mt1, Pdcd4,
Idh1, Crim1, Adgrg1, Fam107a, Bhlhe40, GM21967, Ucp3, Maco1, Slc4a8, Timp3, Hapstr1, Cebpd, Plxna2, Mad2l1bp, Dyrk1b, Ahnak, Cdk5rap3, Egflam, Lrrn4cl, Dusp14, Usp22, Aqp1, Map3k6, Per2, Fgfr1,
Slc43a3, Chac1, Bcl2l1, Pfkfb4, Mamstr, Wipf3, Tnxb, Srxn1, Ednrb, Ank2, Por, Glul, Cish, Ifi205, Lrrn1, Nfe2l2, Ackr3, Dhrs7, Tmem86a, Cidea, Rbm3, Herpud1, Pdxk, Cep85l, Engase,
Ca14, Dbp, Prodh, Hlf, Ciart, Ccdc85b, Mcl1, Srm, Sf3b1, Atosa, Ctsf, Ppia, Tcim, Nr1d2, Hk2, Per1, Adamts5, Adamts1, Mid1ip1, Erdr1x, Cirsr, Gm15446, Nfkbib, Dusp7, Mylk4, Nrip1,
Lnpk, Lmod2, Ppl, Fzd4, Cimap1d, Pik3cd, Fam117b, Irs2, Snx10, Fam76a, Klf15, Rsad1, Adh1, Cry2, Fbxo21, Cyb561, Podn, Gab1, Snrk, Gm43110, Ngdn, Jarid2, Kcna5, Art1, Tspan4,
Slc12a4, Tada2a, Gm4841, Mss51, Tmem267, Retsat, Rnf150, Slc16a1, Plin4, Ifngr1, Fdft1, Adrb2, Ubald2, Kpna2, Nr4a1, Fam177a, Ubald1, Smco1, Pfkfb1, Anxa7, Phyhd1, Fhl3, Gpt2, Prickle3, Rps27a,
Cnppd1, Cebpb, Fmo2, Dpcd, Ddi2, Carm1, Nceh1, Tle3, Ncapd2, Tns2, Mcf2l, Sema7a, Castor1, Gm5345, Usp2, Ccn2, Ankef1, Ftl1, Ccl28, Acvr1b, Faap100, Notch4, Noct, Eif4ebp1, Adamtsl4,
Vav2, Rapgef3, Usp50, Sult1a1, Npy1r, Fhip2a, Pald1, Pim3, Acer2, Tfcp2l1, Id1, Zcchc24, Timp4, Dgat1, Lrig1, Met, Mat2a, Tef, Tnfrsf21, Trpm7, Pten, Gm8113, Arrdc2, Spsb1

Down-regulated or lower (250):
2900026A02Rik, 6430548M08Rik, Ablim1, Abtb2, Acta2, Acvr2a, Adam19, Adamts15, Adamts4, Adprhl1, Afdn, Aggf1, Ahdc1, Alpk2, Amer1, Amot, Ank1, Ankrd23, Ankrd33b, Aplnr, Apol10b, Arhgap20, Arhgap24, Arhgap29, Arhgef10l,
Arid5b, Ark2n, Armcx4, Asb2, Asb4, Atp1a1, Auts2, B3galnt2, Bace1, Bex1, Bmal1, Brd10, C130074G19Rik, Calm1, Cavin4, Ccdc134, Cd274, Cd93, Cdc42ep2, Cdh5, Cdon, Chd2, Chd7, Cldn5, Clint1,
Clock, Col4a1, Cpeb1, Cpeb4, Cry1, Cxcl12, Cxxc5, Dab2ip, Dhx32, Dlg5, Dll4, Dnmt3a, Dusp8, Dynlt1b, Dyrk2, E2f3, Efnb2, Efr3b, Egr1, Emcn, Esrrb, Ets1, Ets2, Fam110b, Fam20c,
Fan1, Fbxo32, Fbxo40, Fgf6, Filip1, Foxs1, Furin, Fzd9, Galr2, Gbp4, Gbp9, Gm13889, Gm15429, Gm16867, Gna13, Gramd4, Gtf2ird1, Gvin1, H2-Q6, H2-Q7, Hddc3, Heatr5a, Heyl, Hhex, Hs6st1,
Ice1, Igdcc4, Igf2bp2, Igfbp5, Insig1, Kbtbd13, Kcnb1, Elk3, Kcnj11, Kcnma1, Kdr, Klhl30, Klhl31, Klhl8, Ksr1, Leo1, Lpin1, Lratd2, Lrp5, Lrrc30, Lrrc38, Lynx1, Mapt, Mast4, Mboat1,
Mical2, Mif4gd, Miga2, Mmp15, Mpp3, Mprip, Msl1, Mthfr, Mybph, Myh10, Myo10, Myo18a, Myod1, Naa40, Nacc2, Nck2, Nexn, Nlrc3, Npas2, Nrarp, Nuak1, Nudt4, Nup133, Otub2, Pag1,
Pcdh12, Pdzd7, Pecam1, Pik3ca, Pim1, Pkdcc, Plekhg1, Pnpla3, Popdc3, Ppfibp2, Ppp1r15a, Ppp1r27, Prdm2, Prkag3, Prkar1a, Ptges3-ps, Ptpn4, Rab11fip3, Rab11fip5, Ralgds, Rara, Rasa4, Rasl11a, Rassf9, Rel,
Relt, Rflnb, Rhou, Rictor, Rnf115, Rnf122, Rnf144a, Rnft1, Rps6ka1, Rps6ka3, Rrad, Rsad2, Rtn4, Rubcn, Rxrg, Samd4, Sash1, Scd2, Sec14l5, Sema4c, Septin4, Sh3bp5, Slc16a10, Slc16a9, Slc25a36,
Slc38a2, Slc38a4, Slc40a1, Slc6a8, Slc9a2, Smurf2, Socs7, Spata13, Sphk2, Spon2, Srebf2, Ssh2, Stbd1, Stk40, Syne1, Tceal7, Tead1, Tead4, Tgtp2, Tiam2, Tjp2, Tle1, Tmem140, Tmem170b, Tmem171,
Tnfaip3, Tnfrsf12a, Tnk2, Trim63, Trio, Tspan9, Ttll7, Ubc, Unc119b, Unc5b, Vtn, Wdr1, Wdr6, Wsb1, Wwtr1, Xirp1, Ypel2, Zbed4, Zbtb40, Zfp180, Zfp395, Zfp462, Zfp568, Zhx1, Zhx2

Gene set: Nogo Muscle Modulating Nogo-A GSE131955 1
Study: GSE131955
